# GSE210150 0 V 1 CRIZOTINIB HUMAN

Organism: Homo sapiens
Source: Enrichr library RummaGEO DrugPerturbations 2025
Set type: genes differentially expressed after treatment with a drug or compound
Resource: https://rummageo.com/

Up-regulated or higher (448):
HECTD4 MAP4K4 TTBK2 ETV1 ZBTB40 EEIG2 SNAP23 KDM3B STAMBP RGL2 VCPIP1 TMEM35B ASXL1 STX7 MAP1LC3B TEPSIN SLC35F5 BLTP1 GRK5 ZSWIM8 CD1E CREB3L4 GPM6A MICU1 ARHGAP21
VPS39 HDAC5 EXD2 PHF19 SMIM14 TSC1 KCNQ3 PRKACB METTL25B CRYZL1 ALDH6A1 SPG11 CTLA4 PAX1 WDR11 CDK19 DHX40 GLMP PDCD4 ECT2 SORBS1 MYO18A ASXL2 CHMP5 TXLNB
ATOSA IPO8 HAGH DEFB1 SLC12A1 ALOX5 CLEC4F TKTL1 MARF1 TTC31 DRC11L CDS2 MAPK1 SLC23A3 STAP1 SOS1 PRC1 BTBD8 OPTN ARRB1 RAPGEF2 PMPCB MKRN1 ERO1B ASGR2
FBXO32 CHST7 SPTBN1 LTK BTN2A2 TP53BP1 YPEL5 PPP2R5C ZNF638 ADRA1A PGM2L1 CABYR CCR5 GRAMD1C AGBL5 ADRB1 TCF7L2 ATG13 SECISBP2L ITGB5 YIPF3 CCNG2 XRN1 ADAMTS13 RAB22A
H2AC11 GPR107 HABP2 ZER1 ULK1 KLC4 PPL MFGE8 SYT12 SH3PXD2A TRRAP TDRD7 EMX2 SERINC3 H2BC21 CYTH2 RNF135 IQGAP3 RASAL2 GCC2 SUN1 FRYL WBP2 VNN2 PBK
TTK CNTRL AIDA BSPRY EPG5 ZNF318 SESN3 APOA2 PRKCA UBE2H TP53INP2 PNMA8C LNPEP GNAQ VTN TNRC18 CCNB1 DCAF7 DENND5A MAF1 DEPDC1 DPY19L4 CASK HSD17B11 PFKFB2
RTN2 ING4 WDR48 CLIP3 EIF4B PNKD DCTN2 ARSD CKAP5 TRPM1 FHIP2A SULT1C4 TP53INP1 ASL GPR161 MAPKBP1 MARCHF9 BAIAP3 WDR26 BACH2 MADD PRR11 NCKAP1 EXD3 LATS2
GMFG KIAA1671 MMP11 SPACA9 PNRC1 COPB1 PDE6D CCNG1 PITRM1 SYNRG RMI2 C2CD5 MAP1LC3A AASS OR10K1 MAPK4 SIDT2 PAN3 ITFG1 HMGCS2 RALGPS2 IFT52 NFATC4 JAK1 NATD1
YIPF4 PTBP2 DLK1 SMIM19 PNPLA2 NUF2 DCAF11 RDX GPR143 KIAA0319L SOX7 APOB PINK1 MAP3K3 RGPD1 CCPG1 NIPSNAP3A BCAS3 PLA2G6 NBPF15 PI4K2A KIF20B CLASP1 TOP2A HMMR
RBL2 FAM3A CCZ1B CCDC93 REEP4 CPNE1 APOD CALCOCO1 RAD50 AFDN MMUT GSN CCDC136 GIMAP8 SNX30 CHD6 MTMR14 SELENOP MYBL1 SLC2A10 KLHDC2 IDI1 TOM1L2 CIRSR PAIP2B
DNAAF9 PSD3 TFPI NR0B2 NBEAL1 YPEL3 IFT80 LIX1L HDAC6 XPC RTF1 GANC BBS2 BRD8 PPP1R16B RNF103 CLCN6 DACT1 SSH3 GLG1 HEBP2 SLC26A8 LMO2 ADD3 KIF14
HERC4 VIRMA CARD8 APAF1 BIRC6 LTA APH1B STAG3 TNNT3 WDR19 ZFYVE1 HEATR5B CCNYL1 TMEM232 PCDH10 HP1BP3 DHDDS ULK2 MGP NT5C2 NPRL2 DMAP1 CDC25C SIRPB2 MCOLN3
BMF RECQL USP34 TMF1 PKN2 DENND4A OCEL1 SOS2 SEPTIN10 KHNYN FMNL3 CREB3L3 ADIPOR1 NEURL3 PIKFYVE TPSAB1 TMEM198 MOB1B RAD21 SPTLC1 LIPE KLHL41 DENND5B NBR1 PHYHIPL
TSG101 CFAP43 KRABD2 FAM234A CYP2A6 SNX14 RALY CUL4B C1QA CTDSP2 PCMTD1 SCUBE2 CD34 PDPR MTURN VPS13B PBXIP1 MINDY1 LIPJ GPSM2 FDFT1 KIF1B YPEL1 WDTC1 DOCK11
HBP1 IQGAP1 PAQR6 TFF1 SNX25 WASHC2A USP40 KCTD18 SUN2 CCM2L BUB3 DENND2A PRAF2 CTSF SLC12A6 STAT2 WDFY3 UBR2 PEX19 ITGA10 PAIP2 ATM MIA3 RFX3 MED25
LMBR1L APOA1 ORAI3 GRN HNRNPH3 KPNA7 ARMCX1 UACA C1QTNF9B CORO7-PAM16 UBXN7 STXBP3 TMEM8B GOLGB1 AKAP13 PIK3IP1 GPRASP2 SLC35B2 RNF5 GOLGA8F SERPINA1 TLN1 FBXO3 CREBRF WNK1
SYNE3 BAZ2A ITGAV MCOLN1 SGIP1 TBC1D23 SRP54 TMEM50A PEAK1 MTMR11 NLRP4 SCLT1 CYP20A1 PJA2 KLHL7 AZIN2 VPS13C CLDN24 STING1 ATP6V1H SGCE CDC42BPB MIS18BP1 UBLCP1 KLHL24
POC1B POPDC1 SLC6A19 ERICH3 C16orf89 SLC35D2 LNX1 ST8SIA4 ARHGAP33 ABTB1 CFAP100 IL37 HMGB2 CELSR3 LCK KLF13 C1QTNF6 TF KIDINS220 KDM5B MXD4 BRWD1 MACF1

Down-regulated or lower (607):
POLR1G, MRPL1, MRPL20, MRPS26, RTRAF, DCTPP1, CDK2AP1, PSMD11, PYDC1, SPTBN2, DDX18, TTLL12, TXNL4A, LYRM7, CSRP1, XRCC2, ABCF2, C1QBP, CCDC138, XRCC5, NOC2L, RPF2, CORO1A, PROKR1, SNURF,
YWHAG, NOP16, AFF3, IL17D, DPH2, RAN, ASF1A, WDR18, PSMC3, CHUK, E2F8, AAR2, THOP1, CDCA7, UQCR11, MYO5B, WDR5, WDR82, PRKDC, NKX6-3, NXT1, MED12, TOP3B, SRSF3, CHCHD3,
SF3A3, NDUFS6, PODXL2, SNU13, SENP3, UBE2N, PAK1IP1, GINS1, NOP2, C8orf33, DTD2, POLR2D, NUDT5, GMPS, TIMCC, SSTR1, P2RX5, ZNF207, EIF2S3, FERMT1, NLN, FARSB, XPO5, URI1, NOL11,
TMED3, KAT2A, PRPS1L1, CAMK4, CCDC86, RPIA, UTP4, BCCIP, PCBP4, ECHS1, WDR4, TTYH2, CKB, VPREB3, HYOU1, APRT, TMT1B, JAKMIP3, EEF1A2, TMEM138, COPRS, PIGW, DPM2, ALX4, SCLY,
SLC46A1, TOE1, UCHL5, GALNT18, METTL13, PNO1, HNRNPAB, TEDC2, ANAPC5, LETM1, MFSD2A, C11orf24, DKC1, EIF4G1, OGFOD1, PTGIS, CS, TBC1D24, ELAC2, DMAC2, COASY, SF3B4, TRIM29, EIF2S1, ADRM1,
LRRC8B, CLIC6, HOOK2, SGTA, HSPA4, NOL7, CARNMT1, SSBP1, ADAMTS1, ATP2C1, WNK2, PAICS, RANBP1, CD276, USP18, IFRD2, DPH7, KPNB1, DCTD, PSMB5, POLR1B, EBNA1BP2, TOMM40, REXO4, SUPT16H,
VMA21, AADAT, GNL3, U2AF1, CNOT9, MRPS16, ADISSP, LTV1, PSMD1, SLC25A17, CLSPN, SLC25A15, NUP188, ATP13A1, NPRL3, AKAP8, TRMT61A, NECTIN1, PDCD2, RPP40, URB1, SULF1, ATAD3B, METTL8, TCOF1,
COPS6, MRPL19, TMPRSS2, ARHGDIG, BRF1, MCM4, ANKRD54, BSG, DSCC1, MRPL42, MTREX, MAGEB17, PPRC1, CHST10, GFER, HAUS7, DLAT, LSM10, MARS2, XRCC6, SRRT, MTA2, CENPO, PPA1, CLUH,
HM13, AK2, SRMS, PER3, TRIP13, LRP8, MRPL39, DDN, SLC35B1, PTGES2, KCNS2, MDN1, CSK, RAD18, BOP1, FOXR2, TATDN2, EPOP, DUS4L-BCAP29, CHORDC1, TELO2, IPO4, SYT2, MRPL37, PWP2,
ELOF1, TNFAIP8L2-SCNM1, EDN3, CDC37, SRPK1, RAB1B, DPP6, PPP6R1, CCT2, PISD, EIF5B, MTFP1, BLOC1S2, CT83, KRT7, EEF1E1, RFC5, NFYA, SLC25A5, SH2D7, DDX49, KRT17, GRPEL1, THY1, DNTTIP2,
ABCC1, BMS1, GDA, THADA, CPVL, UROS, TFRC, TFAM, RXYLT1, HEATR1, CBLN1, SEC14L3, HARS1, PUS1, MYBBP1A, DAZAP1, GINS4, KRT19, DNAJB11, TOR3A, METTL16, LSG1, EIF2B1, SNRNP40, PDCD11,
CHID1, KRT8, CDK4, ATAD3A, GABRB3, DNAAF3, POLR3B, PAM16, CLPTM1L, TCP1, HSPB8, GADD45GIP1, SLC39A3, RRP1B, ATIC, PHB2, REPIN1, PPP2CA, CDH24, GOSR2, ESRRA, UBE2J2, CPNE7, SPCS2, LCN2,
POLRMT, DDX1, LDLR, POLR3H, EIF4G2, SCARB1, TXNRD1, HMGA2, RCC1, CHAC2, NOL6, USP39, BRIX1, NTMT1, JAG2, USP14, TMX1, WWC1, VSTM2A, CLCN2, SSRP1, FANCF, TOMM5, NAA10, SHLD2,
GLI2, CNDP2, LYSMD2, PTDSS1, MYBL2, ZC3H18, SRSF1, SRSF10, USB1, ALDH1B1, UBE2T, NRN1, ENTR1, SORD, TET1, PPP1R9B, RASL10B, UBE2G2, DDX24, POLDIP2, SERBP1, MAGOHB, RRP7A, CHCHD4, VTA1,
SLC25A19, NCOA3, RRP9, SERPINB5, CASP7, DIXDC1, PSMC1, SLC19A1, TRIM27, ACAD9, MIURF, RSL1D1, AKIRIN1, ABCE1, TMEM201, DHX34, KARS1, MRPL30, DENR, CD38, DFFA, AKAP1, THAP4, TFDP1, SSR1,
COX20, TIMM13, MRPL57, NOPCHAP1, RUVBL1, TSR1, PPAN-P2RY11, CTXN1, DLGAP3, DDX56, CCNI, NDUFAF5, BRI3BP, ACBD6, QTRT2, EEF1B2, UTP20, DNAAF5, SAE1, KLK6, FAM162A, VARS1, MRTO4, RABEPK, FOXS1,
NME1, TRAP1, LIN28B, CDC25A, PSMA6, BZW2, SCO1, ADSL, VCX3A, TOMM22, INTS8, TMEM168, DHX37, POFUT1, PHF5A, SLC7A2, ATP1A3, SIKE1, PAGR1, HILPDA, CGN, CTRL, ZPR1, SH3RF3, JTB,
POLR1A, PLAGL2, ADAR, ADPRS, DNM1, PAPOLA, CTPS1, FKBP4, ILKAP, MPHOSPH6, KNOP1, EIF4A3, ALPK3, FARSA, PSME3, NQO2, RNASEH1, SLC5A6, ALPP, EARS2, CCNE2, EIF1AX, ABCB11, NAA50, MRPL12,
MDH2, PPARGC1B, GRSF1, CHN1, GRWD1, PUS7L, WDR3, APEX2, GPD1L, NUP107, NAT10, NELFCD, LRPPRC, HCCS, SMG5, NOLC1, GCSH, DDX19A, SLC16A1, CCT5, HSD17B10, PUS7, PFAS, PRMT3, GGCT,
ACO1, ALDH18A1, CCT6A, BEND3, PRELID1, DMRTA2, XRCC3, GPATCH4, WDR77, LRRD1, ABCF2-H2BK1, DMKN, ZNF692, CC2D1A, IPO5, CENPV, CCT4, EEF1AKMT4, TERT, NDUFS8, SLC35G1, RRP12, DESI2, EIF3C, PPP1R8,
PCDH7, PARL, TMEM9, BAG2, EIF3B, DHX9, HNRNPF, TUBA3C, MTHFD1, RRP36, PGAM5, NOP56, DNAJC11, KRT16, DNAJC5, HS6ST3, PSMD14, FLNC, MUC3B, CCDC137, DCUN1D5, PITX1, IQCF1, ABCF1, PSMG1,
TEF, MCM10, NDC1, EXOSC2, PA2G4, RIOX2, RPL7L1, LARP1, SNAPC4, RPE, DNAJC9, FAM120AOS, MAGEA3, SRPRB, MACROH2A1, NT5DC3, NAXE, UBFD1, ZNF480, SERPINH1, EEF2KMT, RPL9, POP7, MRPS24, ALG1,
RIPK4, PSMD12, PRMT1, PPID, EED, PRPF19, CDC123, NPM1, NFKBIB, LRRC4, THYN1, U2AF2, TMEM41A, CNRIP1, MAGEA6, PSMD6, RWDD2B, EDF1, SLC25A11, CYCS, AP4B1, DOLPP1, TNFSF9, ZNF232, PDSS1,
AK8, MRPL17, HDDC2, IMP4, SLC25A21, EMC1, UQCRFS1, LAMC3, TWNK, CCT8, ARMC6, MED22, TOMM20, TIMM50, POLE3, TXLNA, IRAK1, NETO2, IPPK, SHPK, DDX11, NCLN, NAA15, TMEM132A, MAIP1,
CIAO1, NGRN, CKAP4, ARIH2, MRPL3, BRF2, VPS4A

Study: GSE210150
